Gene set: Levobupivacaine (hydrochloride)_SNU-1
Species: Homo sapiens
Database: Harmonizome dataset Tahoe Therapeutics Tahoe 100M Perturbation Atlas
Description: Levobupivacaine (hydrochloride) perturbation in SNU-1 cell line (Tahoe Therapeutics)
Set type: drug perturbation
Association: gene-drug perturbation associations by differential expression of gene following drug perturbation
Measurement: gene expression by RNA-seq

Increased expression (100):
EEF2, FLNB, ADAM10, PDE4D, RPL3, ITGB1, TXNRD1, EEF1A1, PRELID2, GBE1, SBF2, DUSP4, NBAS, ERO1A, PICALM, LPP, AGAP1, PRPF38B, EZR, SMYD3, HIVEP2, GOLGA4, RHBDD1, ANKRD36, TBC1D5,
CACNB4, ANK2, TGFBR3, PYGB, DSCAM, HSPA9, ECT2, NUP58, HNRNPA2B1, SRPK2, IMMP2L, ZCCHC7, EFNA5, CD47, NCKAP1, KLC1, HDAC9, VCL, PTBP2, TMEM65, TMSB4X, HSPA8, RBM39, DNAJC5, TMEM41B,
PTEN, BIRC6, ZFC3H1, PIWIL1, SYNCRIP, SFPQ, PAN3, STAG2, HNRNPA1, CDK5RAP2, USP34, YEATS2, MAP3K14, GIGYF2, CTIF, IBTK, ANKRD11, UBA6, ATP13A3, PLXNA1, DOCK3, KMT2D, ENOX1, ZNF148, PHC3,
SMG1, SAMD4A, P4HA1, ZFAND3, CAMK1D, EP300, RBM25, ADAM9, PLPP3, OGT, DENND1A, EWSR1, EIF4B, TPD52, LOXL3, PPP3CA, RHOA, RBM33, WDFY3, HNRNPU, DOCK1, SREBF2, GNPDA1, RUNX1, FNDC3B

Decreased expression (100):
GAPDH, PTMA, RPS6, TPT1, RPS8, RPL35A, HSP90AA1, RPL31, RPL34, BMP10, RPLP1, FTL, ARL4C, HSPB1, ACTG1, PKM, HSP90B1, RPL19, RPL32, RPL7A, RPS23, HSPA5, MT2A, CPED1, RPL26,
AHNAK, TMSB10, S100A10, RPS19, RPL23, RPS27A, RPLP2, RPL5, RPS25, NFE2L2, RPLP0, TNFRSF11B, S100A4, RPS13, RBMS3, RPS24, RPL12, CYB5B, S100A9, RPS16, RPS3, DLG1, RPS11, RPL36, ARL6IP1,
RPL37A, CANX, HSPH1, B3GALT1, RPL8, RPS21, WSB1, HMGA1, GNAS, MINDY2, RPS10, NAP1L1, RPL7, RPL9, EBNA1BP2, RPL35, CCNI, ROCK1, DUSP6, PFN1, ENO2, ZBTB38, LOC102724023, ERC2, S100A6,
IRF2BP2, TPI1, CCND1, RSL1D1, ASH1L, ZMYND8, MYL12B, SLC38A2, VIM, RPL38, VDAC1, RPS17, GALNT5, EIF4A1, RPS5, SSBP2, RPS14, ARPC2, SLC5A3, SLC1A3, GNB1, EML4, CREBBP, RPS29, TM4SF1
